Organism: Homo sapiens
Source: Harmonizome dataset CMAP Signatures of Differentially Expressed Genes for Small Molecules
Set type: small molecule perturbation
Association: gene-small molecule associations by differential expression of gene following small molecule perturbation
Measurement: gene expression by microarray

Increased expression (98):
ABCC3 ADAM8 AMPH BIN1 BMP8B BTN3A1 C11orf16 CD200 CD79A CLCF1 CNN3 COL14A1 COL6A2 CYRIB CYSLTR2 DAB2 DAPK2 DCTN2 DIAPH2-AS1 DOC2B DRD5 EFR3B EHD2 ELMO1 ENTPD3
EPB41L4B ESRRG FASTKD4 FGF6 FLJ11710 GABBR2 GAD2 GM2A GRIA3 GSPT2 HBS1L HHIPL2 HPGDS ITPR2 KCNMB1 KDM8 KIFC3 KLHL1 KRT37 LMAN1L LOC157562 LOC399491 LZTS3 MBD2 MCF2L
MOXD1 MRC2 MRTFA MTOR NDOR1 NEAT1 NEUROD1 NEUROD4 NPR3 OR1E1 OSBPL10 PBXIP1 PCNX1 PGAP3 POU5F1B PRKACG PRODH2 PRR34 PTCH1 RAB6B RAPGEF2 RUNX1 S100A1 SERPINF1 SLCO1A2
SMPD1 SPIB SRPK2 SRRT STAT6 SYN3 TAF6L TBX21 TENM4 TERT TIMP3 TMEM63A TONSL UTRN VAMP1 VDR WDR62 WNT2 ZMIZ2 ZNF304 ZNF639 ZNF79 ZSWIM1

Decreased expression (98):
CENPO, GAMT, GASK1B, DOK2, CUZD1, ZKSCAN3, ARPIN, CUL9, ERN2, GFI1, HLA-DMA, LINC03124, CCP110, SERPINI1, ZNF204P, CORT, DIO1, SLIT2, APOD, CRIP1, ARHGDIB, ZNF329, LHPP, ZSCAN31, TUBA3C,
MEFV, KRT9, DEAF1, RNF208, RCAN3, H1-4, PRF1, AIRE, AFAP1, DUSP9, HOXC5, ZNF350, NIPAL2, UPP1, LIME1, SLPI, BCO1, ACSF2, DLST, DENND2B, CLGN, ZDHHC14, KCNN4, KLRG1, RPL13P5,
GPATCH3, TGFBR3, CHM, ZNF10, EXD3, FSD1, RGS2, CACNA1H, STAG3, ZNF606, LMNB1, ITM2C, CD3D, NPY4R, DYSF, DCAF13, FBXO31, CD53, CATSPERZ, ERCC6, NT5DC3, H4C1, IL12RB1, EPB41L5, CFAP70,
RNF126P1, PLEKHO2, ZSCAN2, SNAPC2, MON1B, PRPH, TMEM242, STK25, SLC5A5, RGL1, BMP10, TBC1D19, ARID3B, OVOL1, TUBA4B, MOB3B, FKBP5, ADAM15, C11orf21, OR2B6, CDC42EP1, SIX1, LOC202181

Gene list: heliotrine-3615
